Set: LJP006 MDAMB231 24H-ZSTK-474-10
Species: Homo sapiens
Database: Enrichr library LINCS L1000 Chem Pert
Set type: genes differentially expressed after treatment with a drug or compound
Resource: https://clue.io/

Up-regulated or higher (82):
- JAG1 (jagged canonical Notch ligand 1)
- LTBP3 (latent transforming growth factor beta binding protein 3)
- FN1 (fibronectin 1)
- VCAN (versican)
- WDR45 (WD repeat domain 45)
- ITGAV (integrin subunit alpha V)
- TSPAN31 (tetraspanin 31)
- BHLHE41 (basic helix-loop-helix family member e41)
- MAF (MAF bZIP transcription factor)
- RALGDS (ral guanine nucleotide dissociation stimulator)
- FOSL2 (FOS like 2, AP-1 transcription factor subunit)
- GRN (granulin precursor)
- TNNT1 (troponin T1, slow skeletal type)
- NEFL (neurofilament light chain)
- ERBB4 (erb-b2 receptor tyrosine kinase 4)
- CLIC5 (CLIC family member 5)
- AMIGO2 (adhesion molecule with Ig like domain 2)
- KDM5B (lysine demethylase 5B)
- MBNL2 (muscleblind like splicing regulator 2)
- APOD (apolipoprotein D)
- ORAI3 (ORAI calcium release-activated calcium modulator 3)
- IRS1 (insulin receptor substrate 1)
- IRS2 (insulin receptor substrate 2)
- MYRF (myelin regulatory factor)
- SAT1 (spermidine/spermine N1-acetyltransferase 1)
- SULT1C2 (sulfotransferase family 1C member 2)
- HBP1 (HMG-box transcription factor 1)
- GPR137B (G protein-coupled receptor 137B)
- POSTN (periostin)
- GPNMB (glycoprotein nmb)
- LGALS3BP (galectin 3 binding protein)
- FABP4 (fatty acid binding protein 4)
- ADGRF5 (adhesion G protein-coupled receptor F5)
- SLC2A3 (solute carrier family 2 member 3)
- RGS13 (regulator of G protein signaling 13)
- CTSA (cathepsin A)
- SULT1A1 (sulfotransferase family 1A member 1)
- PGLS (6-phosphogluconolactonase)
- MAGED2 (MAGE family member D2)
- LDLR (low density lipoprotein receptor)
- ABCA1 (ATP binding cassette subfamily A member 1)
- GAA (alpha glucosidase)
- NOP53 (NOP53 ribosome biogenesis factor)
- ABHD4 (abhydrolase domain containing 4, N-acyl phospholipase B)
- SQSTM1 (sequestosome 1)
- TGM2 (transglutaminase 2)
- MT1X (metallothionein 1X)
- ANXA1 (annexin A1)
- BCL6 (BCL6 transcription repressor)
- IL1B (interleukin 1 beta)
- LAMC2 (laminin subunit gamma 2)
- CLEC11A (C-type lectin domain containing 11A)
- CTSE (cathepsin E)
- POLD4 (DNA polymerase delta 4, accessory subunit)
- RTN2 (reticulon 2)
- LEPROT (leptin receptor overlapping transcript)
- MLPH (melanophilin)
- AHNAK2 (AHNAK nucleoprotein 2)
- CEMIP (cell migration inducing hyaluronidase 1)
- TFAP2A (transcription factor AP-2 alpha)
- YPEL5 (yippee like 5)
- PLXNA1 (plexin A1)
- IFI27 (interferon alpha inducible protein 27)
- ITPR3 (inositol 1,4,5-trisphosphate receptor type 3)
- CD55 (CD55 molecule (Cromer blood group))
- SULF1 (sulfatase 1)
- SLC27A3 (solute carrier family 27 member 3)
- LXN (latexin)
- SLC7A7 (solute carrier family 7 member 7)
- CBLB (Cbl proto-oncogene B)
- ALCAM (activated leukocyte cell adhesion molecule)
- VAT1 (vesicle amine transport 1)
- KLHL24 (kelch like family member 24)
- ETFB (electron transfer flavoprotein subunit beta)
- TFPI2 (tissue factor pathway inhibitor 2)
- SST (somatostatin)
- SDCBP (syndecan binding protein)
- STXBP2 (syntaxin binding protein 2)
- ITGA3 (integrin subunit alpha 3)
- TPP1 (tripeptidyl peptidase 1)
- KRT19 (keratin 19)
- ICAM1 (intercellular adhesion molecule 1)

Down-regulated or lower (74):
TMPO, CCNA2, NSD2, CCNE2, DONSON, LTF, TRIP13, CPE, TIPIN, DTL, OIP5, CENPU, MYCBP, GAL, TUBG1, AURKA, PLAC8, RRM2, CCNF, CTPS1, GINS2, FANCI, MCM4, CDC6, GINS1,
SUV39H1, PARP2, PPP1R3C, AURKB, MYBL2, RFC2, PLOD2, S100A8, EED, DBF4, NUP210, CD24, CDC25A, MELK, MTHFD2, CYCS, EZH2, FEN1, FOXM1, TK1, CDC7, TUBB4B, ICMT, CYB5A, SHCBP1,
MYBL1, REEP1, MAP7, H4C3, RFC4, DNTTIP2, MCM10, YKT6, ADM, LMNB2, USP1, BIRC5, GTSE1, GATM, HELLS, ASF1B, PRIM1, EXO1, NEIL3, MCM3, FABP5, NCAPG2, SCGB2A2, TPD52
